Set: CPC006 A549 24H-BRD-K71726959-122.55
Species: Homo sapiens
Database: Enrichr library LINCS L1000 Chem Pert
Set type: genes differentially expressed after treatment with a drug or compound
Resource: https://clue.io/

Up-regulated or higher (37):
POLE2, CCDC85B, CTTN, XBP1, AKT3, CEP83, PHGDH, EIF4EBP1, ID2, ATXN10, SLC25A46, PPP1R12B, GOLGB1, BGN, ADD3, ART3, HADH, PGD, CYP4A11, CYP2A7P1, CA12, RAC2, ARL4C, HSPH1, PPP2R5A,
PRAF2, ASAP3, HDGFL3, FDFT1, SESN1, DR1, MELK, SLC27A3, LYRM1, IL6ST, PSMB10, PGF

Down-regulated or lower (65):
ABHD2 ABI2 ACKR1 ADAMTS7 ADK ANK1 ANKRD2 APMAP APOOL ARHGAP35 ATP6V0A1 ATRX BAHD1 BAIAP3 BCAT1 BECN1 BEND5 CALU CCKBR CCNC CD163 CD320 CDC14B CDK16 CHML
CHN1 CHRD CIAPIN1 CLCNKB CMAHP COX7C CPA2 DAXX DCLRE1C DOCK9 DPY19L1 DUSP7 DZIP1 EFCAB11 EIF1AX ENPP1 EPAS1 FGF14 FMO2 FZD2 GLRX GNL2 HLA-DRA IL6ST KDM4A
KLHL22 KRT10 LOC100506162 LOC644450 MIIP NEU2 NRIP3 PLPBP PTPRF RRP8 SNHG20 TMEM230 TRPM3 UCP3 WASHC3
